# GSE157049,GSE157051 6 V 1 METFORMIN MOUSE

Organism: Mus musculus
Source: Enrichr library RummaGEO DrugPerturbations 2025
Set type: genes differentially expressed after treatment with a drug or compound
Resource: https://rummageo.com/

Up-regulated or higher (226):
Abcb11 Abcc6 Abhd8 Acot7 Acp5 Adi1 Adrb3 Amigo1 Ankrd27 Ankrd54 Arhgap6 Arl3 Armc1 Asb11 Aspdh Atp5mc1 Atp6v1d Blnk Borcs5 Cacna1d Card10 Carhsp1 Cbfa2t2 Cblc Cbx7
Ccdc57 Ccdc91 Cdadc1 Cdk4 Cep164 Chordc1 Cib2 Cldn1 Clic5 Cln5 Cmc2 Cnep1r1 Commd2 Cryzl1 Ctsz Cyb5d2 Cyc1 Depdc7 Dhrs9 Dhx16 Dna2 Dnajc24 E2f6 Ecsit Eef2k
Eef2kmt Efcab12 Egln1 Entr1 Exog Extl1 Fam149b Fam53b Fam72a Fbxl15 Fbxo9 Flywch1 Foxo4 Fth1 FTL Fzr1 Gemin7 Glrx Gls2 Gna11 Gnptg Gon4l Gpx3 Grin3b Gsto1
Hax1 Hcn4 Hdhd3 Hexa Hexb Hikeshi Hsd17b6 Hspb1 Ift20 Ift74 Igfals Il22ra1 Ints1 Ip6k1 Kcnc3 Elk1 Kcnk10 Ldb1 Lrrc14b Mab21l4 Map3k14 Map3k4 Mapk15 Mchr1 Med19
Mesd Mfhas1 Mlec Mrgpre Msto1 Mta2 Mtfmt Mypop Naa16 Nacc1 Nckap1 Ncmap Ndufa1 Neurl1a Nif3l1 Ntan1 Nudt14 Nup35 Omp Opa3 Osbpl5 Osgin1 Otc P4ha2 Pcbp4
Pcdh11x Pcnx4 Pcsk7 Peli2 Pfkm Pgm2l1 Pgp Pigb Pih1d1 Pik3r3 Pip5k1c Pklr Plch2 Plekhg5 Poglut1 Polr1h Pomgnt2 Ppp1r16a Pkd2 Psat1 Psen2 Ptcd2 Rab17 RABL2B Ralbp1
Ralgps2 Ranbp3 Rassf6 Rbm4 Rdh14 Rexo2 Rfng Rgs12 Rnaseh2a Rnf139 Rnf141 Rnf7 Rogdi Rorc Rpain Rragc Rufy1 Rundc3a Rxrg Ryk S100b Sdr9c7 Sesn3 Sgf29 Sgk3
Slc12a2 Slc2a5 Slc31a1 Slc37a4 Slc46a1 Slc67a1 Slc8a3 Smpdl3b Snx27 Sost Spast Spata17 Spmip6 Ssh1 Ssna1 Stk11 Strip1 Suds3 Syne4 Taf6 Tctn3 Tgfbrap1 Them6 Thg1l Tifa
Tigd2 Tle4 Tmem250 Tmprss6 Tom1 Tpgs1 Tpgs2 Traf3 Trir Tsga10 Ttl Tubgcp4 Tusc2 Ube2f Ucn Ulk3 Urad Vpreb3 Wfdc12 Wfdc2 Wrap73 Xpot Zfhx2 Zfp260 Zfp335
Zfyve19

Down-regulated or lower (168):
Nectin4, Wipf1, Gab2, Fermt3, Cfp, Gpr27, Rac2, Oat, Rftn2, Naaladl2, Doc2b, Cast, Def6, Baiap2l1, Hmgcl, Mlph, Plvap, Ifit2, Lama2, Myadm, Chst15, Plpp3, Csrp2, Laptm5, Itgb3,
Slc25a51, Acadm, Prss36, Gng2, Lamc1, Galnt7, Lmbrd1, Ank2, Scube1, Pcca, Syt5, Fmnl1, Itgb2, Axl, Cmklr1, Dok1, Tcap, Lamb1, Grk3, Cadm3, Rad54l2, Ctse, Hnrnpul1, Il2rg, Cyth3,
Iqgap1, Ccr4, Arl11, P2ry1, Bmper, Mamld1, Celf2, Olfml3, Ace, Tmem8b, Dcaf1, Etnk2, Siglec1, Sod1, Lpar1, Gprasp3, Cyba, Pakap, Inpp5d, Apaf1, Cybb, Rmdn3, Hddc2, Dbn1, Abcc9,
Timp3, Xdh, Reln, Igsf6, Map3k13, Gng3, Ncf1, Add3, Hspg2, Racgap1, Rab8b, Slc9a9, Sbk3, Mical1, Sorcs2, Cd68, Cxcl14, Arhgdib, Col16a1, Cckar, Rps6ka3, Lhfpl4, Msn, Ptgs1, Atosb,
Tmc8, Zfp740, Csf1r, Col14a1, Cd84, Adgre1, Nefm, Itgax, Prdx5, Bmf, Fitm1, Trpm8, Lrrk2, Prkce, Adam9, Sult2b1, Aldh9a1, Ctss, Spata6, Map3k15, Treh, Ecm1, Runx1, Fam237b, Pltp,
Tpd52l1, Themis, Mylk, Orai2, Tnfrsf9, Klhl14, Ston1, Myo1f, Mogat1, Lrrc4, Mnt, Abcg8, Tbxas1, Soat1, Csad, Ccdc88b, Bhmt, Gnai1, Tnks, Pard3b, Lrp5, Lyve1, Numbl, Armcx5, Nlrp3,
Ppp1r18, Shisa8, Agxt2, Ptprm, Colec11, Suclg2, Bgn, Tlr7, Spag16, Kcnk6, Pik3r5, Klhl29, Fyb1, Gmpr, Wwtr1, Tmem63a, Pdgfra, Dock2

Study: GSE157049, GSE157051
